Organism: Homo sapiens
Source: Harmonizome dataset Tahoe Therapeutics Tahoe 100M Perturbation Atlas
Set type: drug perturbation
Association: gene-drug perturbation associations by differential expression of gene following drug perturbation
Measurement: gene expression by RNA-seq

Increased expression (100):
- HSPA5 (heat shock protein family A (Hsp70) member 5)
- TMSB4X (thymosin beta 4 X-linked)
- TPT1 (tumor protein, translationally-controlled 1)
- EIF4A2 (eukaryotic translation initiation factor 4A2)
- RPL13A (ribosomal protein L13a)
- MT2A (metallothionein 2A)
- OGA (O-GlcNAcase)
- TXNIP (thioredoxin interacting protein)
- HSP90AB1 (heat shock protein 90 alpha family class B member 1)
- RPL14 (ribosomal protein L14)
- ERO1A (endoplasmic reticulum oxidoreductase 1 alpha)
- ARFGEF2 (ARF guanine nucleotide exchange factor 2)
- AZIN1 (antizyme inhibitor 1)
- FHIT (fragile histidine triad diadenosine triphosphatase)
- FTL (ferritin light chain)
- HNRNPH1 (heterogeneous nuclear ribonucleoprotein H1)
- RPS27A (ribosomal protein S27a)
- GOLGA4 (golgin A4)
- RPS6 (ribosomal protein S6)
- VIM (vimentin)
- MON2 (MON2 regulator of endosome-to-Golgi trafficking)
- TMSB10 (thymosin beta 10)
- WSB1 (WD repeat and SOCS box containing 1)
- KDM3A (lysine demethylase 3A)
- PNISR (PNN interacting serine and arginine rich protein)
- RRBP1 (ribosome binding protein 1)
- TRA2A (transformer 2 alpha homolog)
- TFG (trafficking from ER to golgi regulator)
- PPP1R15A (protein phosphatase 1 regulatory subunit 15A)
- JUN (Jun proto-oncogene, AP-1 transcription factor subunit)
- HDLBP (high density lipoprotein binding protein)
- FAM13A (family with sequence similarity 13 member A)
- RPL35A (ribosomal protein L35a)
- B2M (beta-2-microglobulin)
- TMEM158 (transmembrane protein 158)
- HELZ (helicase with zinc finger)
- RHEB (Ras homolog, mTORC1 binding)
- SF3B2 (splicing factor 3b subunit 2)
- FTH1 (ferritin heavy chain 1)
- ABI1 (abl interactor 1)
- COPA (coat protein complex I subunit alpha)
- RPS3 (ribosomal protein S3)
- CASC3 (CASC3 exon junction complex subunit)
- HBP1 (HMG-box transcription factor 1)
- NCOA3 (nuclear receptor coactivator 3)
- PIBF1 (progesterone immunomodulatory binding factor 1)
- MPHOSPH10 (M-phase phosphoprotein 10)
- PNRC1 (proline rich nuclear receptor coactivator 1)
- TPST1 (tyrosylprotein sulfotransferase 1)
- MDM2 (MDM2 proto-oncogene)
- KDM5B (lysine demethylase 5B)
- TMEM263 (transmembrane protein 263)
- RSL1D1 (ribosomal L1 domain containing 1)
- PJA2 (praja ring finger ubiquitin ligase 2)
- CLIP2 (CAP-Gly domain containing linker protein 2)
- USP9X (ubiquitin specific peptidase 9 X-linked)
- RAB18 (RAB18, member RAS oncogene family)
- PTBP2 (polypyrimidine tract binding protein 2)
- MARCHF6 (membrane associated ring-CH-type finger 6)
- ZNF292 (zinc finger protein 292)
- RPS19 (ribosomal protein S19)
- RPS21 (ribosomal protein S21)
- SERPINE1 (serpin family E member 1)
- MAP4K5 (mitogen-activated protein kinase kinase kinase kinase 5)
- PER1 (period circadian regulator 1)
- RPS24 (ribosomal protein S24)
- TAX1BP1 (Tax1 binding protein 1)
- RPS23 (ribosomal protein S23)
- RPL31 (ribosomal protein L31)
- RSRC2 (arginine and serine rich coiled-coil 2)
- KDM1A (lysine demethylase 1A)
- PDGFC (platelet derived growth factor C)
- ZNF654 (zinc finger protein 654)
- INVS (inversin)
- USP3 (ubiquitin specific peptidase 3)
- ANKRD28 (ankyrin repeat domain 28)
- RPL34 (ribosomal protein L34)
- FAM133B (family with sequence similarity 133 member B)
- DNM1L (dynamin 1L)
- FHIP1A (FHF complex subunit HOOK interacting protein 1A)
- QKI (QKI, KH domain containing RNA binding)
- CNOT2 (CCR4-NOT transcription complex subunit 2)
- KLHL24 (kelch like family member 24)
- NOP58 (NOP58 ribonucleoprotein)
- AREG (amphiregulin)
- UBR4 (ubiquitin protein ligase E3 component n-recognin 4)
- UBP1 (upstream binding protein 1)
- CD47 (CD47 molecule)
- TMEM123 (transmembrane protein 123)
- TTLL10 (tubulin tyrosine ligase like 10)
- SERPINA1 (serpin family A member 1)
- DCP1A (decapping mRNA 1A)
- BST2 (bone marrow stromal cell antigen 2)
- COG5 (component of oligomeric golgi complex 5)
- ADAM9 (ADAM metallopeptidase domain 9)
- HMGB2 (high mobility group box 2)
- DARS1 (aspartyl-tRNA synthetase 1)
- MYL12B (myosin light chain 12B)
- SOD1 (superoxide dismutase 1)
- ITSN2 (intersectin 2)

Decreased expression (100):
- PDE4D (phosphodiesterase 4D)
- RBMS3 (RNA binding motif single stranded interacting protein 3)
- B3GALT1 (beta-1,3-galactosyltransferase 1)
- EGFR (epidermal growth factor receptor)
- CPED1 (cadherin like and PC-esterase domain containing 1)
- PKM (pyruvate kinase M1/2)
- PDE4B (phosphodiesterase 4B)
- NFAT5 (nuclear factor of activated T cells 5)
- FOXP1 (forkhead box P1)
- PTMA (prothymosin alpha)
- CCND1 (cyclin D1)
- EEF1A1 (eukaryotic translation elongation factor 1 alpha 1)
- GBE1 (1,4-alpha-glucan branching enzyme 1)
- NPAS2 (neuronal PAS domain protein 2)
- GAPDH (glyceraldehyde-3-phosphate dehydrogenase)
- BMP10 (bone morphogenetic protein 10)
- FLNB (filamin B)
- GLI2 (GLI family zinc finger 2)
- AHNAK (AHNAK nucleoprotein)
- SCD (stearoyl-CoA desaturase)
- DPYD (dihydropyrimidine dehydrogenase)
- POTEF (POTE ankyrin domain family member F)
- ADAM10 (ADAM metallopeptidase domain 10)
- EZR (ezrin)
- INPP4B (inositol polyphosphate-4-phosphatase type II B)
- AGAP1 (ArfGAP with GTPase domain, ankyrin repeat and PH domain 1)
- TTC28 (tetratricopeptide repeat domain 28)
- GLI3 (GLI family zinc finger 3)
- RPS2 (ribosomal protein S2)
- SLC38A2 (solute carrier family 38 member 2)
- CACNB4 (calcium voltage-gated channel auxiliary subunit beta 4)
- DLG1 (discs large MAGUK scaffold protein 1)
- EFNA5 (ephrin A5)
- TJP1 (tight junction protein 1)
- TEAD1 (TEA domain transcription factor 1)
- IMMP2L (inner mitochondrial membrane peptidase subunit 2)
- NF1 (neurofibromin 1)
- ITGB1 (integrin subunit beta 1)
- RAB10 (RAB10, member RAS oncogene family)
- CYB5B (cytochrome b5 type B)
- GSE1 (Gse1 coiled-coil protein)
- PTPRG (protein tyrosine phosphatase receptor type G)
- EVI5 (ecotropic viral integration site 5)
- ASCC3 (activating signal cointegrator 1 complex subunit 3)
- CUX1 (cut like homeobox 1)
- TBC1D22A (TBC1 domain family member 22A)
- CLTC (clathrin heavy chain)
- TNFRSF11B (TNF receptor superfamily member 11b)
- NCEH1 (neutral cholesterol ester hydrolase 1)
- MTHFD1L (methylenetetrahydrofolate dehydrogenase (NADP+ dependent) 1 like)
- ANXA1 (annexin A1)
- RPL7 (ribosomal protein L7)
- LOC112694756 (uncharaterized LOC112694756)
- ARL4C (ARF like GTPase 4C)
- NFE2L2 (NFE2 like bZIP transcription factor 2)
- SPRY1 (sprouty RTK signaling antagonist 1)
- MED13 (mediator complex subunit 13)
- CITED2 (Cbp/p300 interacting transactivator with ED-rich tail 2)
- MKI67 (marker of proliferation Ki-67)
- ENOX1 (ecto-NOX disulfide-thiol exchanger 1)
- EBNA1BP2 (EBNA1 binding protein 2)
- TAS2R14 (taste 2 receptor member 14)
- CENPF (centromere protein F)
- DIAPH3 (diaphanous related formin 3)
- GNB1 (G protein subunit beta 1)
- ZNF438 (zinc finger protein 438)
- RFC3 (replication factor C subunit 3)
- CRPPA (CDP-L-ribitol pyrophosphorylase A)
- VPS13A (vacuolar protein sorting 13 homolog A)
- PLCE1 (phospholipase C epsilon 1)
- SLC1A3 (solute carrier family 1 member 3)
- ZNF217 (zinc finger protein 217)
- UBC (ubiquitin C)
- ASH1L (ASH1 like histone lysine methyltransferase)
- MAP4 (microtubule associated protein 4)
- TBL1XR1 (TBL1X/Y related 1)
- SERPINB1 (serpin family B member 1)
- NBEA (neurobeachin)
- SRRM2 (serine/arginine repetitive matrix 2)
- DSCAM (DS cell adhesion molecule)
- VCL (vinculin)
- HIVEP2 (HIVEP zinc finger 2)
- SFPQ (splicing factor proline and glutamine rich)
- N4BP2L2 (NEDD4 binding protein 2 like 2)
- USP34 (ubiquitin specific peptidase 34)
- HDAC9 (histone deacetylase 9)
- PHLDA1 (pleckstrin homology like domain family A member 1)
- SPIDR (scaffold protein involved in DNA repair)
- ZBTB38 (zinc finger and BTB domain containing 38)
- MINDY2 (MINDY lysine 48 deubiquitinase 2)
- MYO5C (myosin VC)
- ALDH3A2 (aldehyde dehydrogenase 3 family member A2)
- LDHA (lactate dehydrogenase A)
- NFIA (nuclear factor I A)
- EML4 (EMAP like 4)
- FER1L6 (fer-1 like family member 6)
- SOS1 (SOS Ras/Rac guanine nucleotide exchange factor 1)
- ATP2A2 (ATPase sarcoplasmic/endoplasmic reticulum Ca2+ transporting 2)
- S100A4 (S100 calcium binding protein A4)
- GALNT5 (polypeptide N-acetylgalactosaminyltransferase 5)

Gene set: Clotrimazole_SNU-1
Clotrimazole perturbation in SNU-1 cell line (Tahoe Therapeutics)
